Silenced gene: NDUFA9
Species: Homo sapiens
Database: CM4AI KOLF21J CRISPRi Gene Perturbation Atlas, Harmonizome

Up-regulated genes (275):
ABCC11 ABCG8 ABHD15 ABLIM3 ABTB3 ACOT9 ACTR3C ADAM21 ADORA3 AGAP2 AKR1C1 ANXA7 AP2B1 APOL6 ARFIP1 ARL6IP1 ARMCX5-GPRASP2 ART3 ASH2L ATG4B ATP6V1B2 AZU1 B3GNT8 BAHD1 BATF2
BCL2L15 BHLHE40 BMP3 BNIP1 BTNL9 C10orf90 C11orf42 C12orf42 C19orf67 C5orf58 C7 CATSPERQ CBLN2 CCDC88B CD248 CD69 CEND1 CFAP157 CFAP276 CFLAR CH25H CHODL CHRM1 CLDN5 CLEC6A
CLINT1 CLIP4 CNGB1 CNKSR1 COMMD5 CPNE5 CRYGB CSF3R CST11 CT55 CX3CL1 DDTL DENND2D DGAT2L6 DNAAF1 DQX1 DUSP13B EDA EGFR EIF3G EIF4H EMCN ENPP6 EP400 EPM2A
ERICH6 F5 FAM3D FAM86B2 FANCF FBXO47 FBXW4 FGR FKBP1C FLACC1 FLNC FUT3 FZD1 GAL3ST2 GALNTL5 GFI1B GIGYF1 GLOD5 GLYATL3 GNG5B GPR160 GPR34 GREM2 GRIN3B GTF2IRD1
GUCY2F H4C14 HBZ HLA-C HMX2 HTR4 HYPK ICAM2 IL23A IL5 INHBC ISL1 ISL2 JUND KCNA3 KCNH6 KIF4B KLHL35 KLK7 KMO KTI12 LCP1 LDHB LGALS12 LGSN
LOC124903233 LOC124905976 LSMEM1 LTBP2 LTC4S LURAP1L LVRN LY9 LY96 LYPD5 MAGIX MANSC4 MEMO1 MEPE MESP1 MICAL2 MINDY3 MLN MPL MRPL33 MS4A13 MT1E MTMR7 MUCL3 MYO16
NARF NAT1 NDP NEUROG3 NOD2 NPIPA3 NPIPA7 NPIPB7 NRN1 NRROS NSDHL NTRK2 NUAK2 NUPR1 NXPE2 NYX OR2A5 OR51M1 OR8D4 OSGIN1 PABPC1L PALB2 PARP10 PAX8 PCDHB6
PCDHB9 PCDHGB4 PDZD9 PELI1 PHACTR4 PHOSPHO1 PISD PLVAP PMIS2 POTEF POTEI PPP1R2B PPP3CC PRAG1 PRDM10 PRRT4 PRSS22 PRSS55 PSME4 PTGDR PTPMT1 RAB3IL1 RAD50 RAD51AP2 RARRES2
RCOR3 RCSD1 RELT RGPD5 RGPD8 RNASE1 RNF17 ROBO4 RORC RSPO2 S100A14 SCGB1A1 SDR9C7 SDSL SEMA3G SERPINE1 SETBP1 SFT2D1 SHISA8 SIRT4 SLC11A1 SLC12A3 SLC22A9 SLC35D3 SLC5A9
SLC8A2 SMIM47 SNUPN SPAAR ST6GALNAC3 ST8SIA2 STIM1 STK32C SYCP2 TBC1D26 TDRD9 TECRL TFAP2A TMEM132D TMEM183A TMEM269 TMEM86A TMIGD3 TMPRSS11F TMPRSS6 TMPRSS7 TNC TREML2 TRMT10B TRPV3
TUBA8 TULP2 TWIST1 TXNRD1 UBE2L5 UBIAD1 UCHL1 UPK1A UQCR11 UTS2B VCAM1 VTCN1 VTI1B WDR87 WNK4 WNT4 XBP1 XKRX YTHDC1 ZGLP1 ZNF680 ZNF750 ZNF804A ZNF835 ZYG11A
